# DAGLB

Organism: Homo sapiens
Source: CM4AI KOLF21J CRISPRi Gene Perturbation Atlas, Harmonizome

Up-regulated genes (240):
DNAI2, ROM1, MAG, PDZD4, GALNT5, RNF224, HTATSF1, CAPN9, CIMIP2C, RAB41, LYZL1, DIO3, SOCS6, TMIGD2, RDH16, TMPRSS12, MINAR2, SCN10A, ZNF66, SYMPK, ESCO1, ISLR2, GLG1, RBP5, TLR9,
PAX2, EPPIN, AKAIN1, SUSD6, BHLHA9, MS4A5, HKDC1, ASAH2, SLC22A9, RNF227, WNT7A, MTNR1B, NCR3, CCNA1, TTK, DND1, ARHGAP25, MAMDC4, LZTS2, ATP10D, SULT2A1, LRRC32, VCL, PLRG1, IL22RA1,
RBP4, LBX2, HNF1A, SMPD2, SEPTIN12, SVOP, C6orf58, IFIT2, OAZ3, GLIPR1L2, STUB1, ACTC1, GPR149, LKAAEAR1, CISH, LINGO4, TRPV5, SERPINB10, IL5RA, LRRC43, ZEB2, ADCY2, TPM1, CCDC198, ALPK2,
ALPG, BTG4, C9, DLK1, PSKH2, NPHS2, GJA10, DTNA, MCCD1, LHX6, CFHR5, MS4A3, NOCT, GTF2E2, PA2G4, MYLK2, GHRH, HNF4A, PSCA, FUT6, GATA4, TNR, NCKAP1L, ACKR2, FGF3,
RNF183, HBQ1, CA2, KLHL18, CIBAR2, LY6G6D, EFCC1, SFTPB, SLC36A2, GSC, IGBP1, GABRG1, MBOAT4, CCR6, CYLC1, CNTNAP4, ZCCHC8, CFC1, VCAM1, GPR137, ASIC3, CFB, IDI2, PSMG3, THSD8,
SLC10A5, CENPS, TEX46, COL20A1, ADAM12, TCF21, MSRB2, TSPAN32, OXT, ECM1, RAB36, POSTN, IMPG1, MS4A15, AMER2, CD93, NHLRC4, SLX1A, CIC, AMPD1, PXT1, PDF, TLR7, HSP90AB1, GPR37L1,
PCDHB12, ARMH2, CRCP, CTSW, PRSS50, SMIM11, TOPAZ1, AKR1C3, DNAJC12, FAM90A24, HSD17B14, ABCG2, CYSLTR1, EFCAB12, ZNF703, UTS2B, UGT1A1, FAM9B, KCNE1, MDFIC2, WNT10B, OR2D3, SLC5A7, VCX3B, APOL6,
NPFF, MOS, KIAA1755, MID1, HERC2, APOBEC4, LRG1, HP, NPIPA8, NUTM2A, PI15, SIM1, ZNF48, OR52N1, C7, GGTA1, SMAD7, KBTBD7, FGF17, CCDC190, GFAP, TRPV6, SPHKAP, DSCAM, FAM180A,
IL17D, GPR55, PRTN3, LTF, GSTT2, GMNC, HYAL4, GDA, HAPLN4, HSD17B13, TMX2, FOXA2, TAS2R5, BTN1A1, PRG2, COX6A2, PITX3, C15orf62, VWA8, MTTP, LGALS4, SPEF1, ADAP1, CCDC17, SLC17A8,
CRX, NFE2, TNMD, CEP57L1, LGSN, SEMA4D, NBPF1, SERINC4, MEIG1, FRMPD1, UVRAG, ELP5, C10orf90, TEX38, CDH19
